Organism: Homo sapiens
Source: Enrichr library LINCS L1000 Chem Pert
Set type: genes differentially expressed after treatment with a drug or compound
Resource: https://clue.io/

Up-regulated or higher (143):
REX1BD, TBC1D1, ODR4, KNL1, ATP2A3, ARHGAP35, C1orf56, ASCC1, CYP2A7, SLC26A1, NAXD, MBNL1, TCERG1, SLC35F2, KAZN, NR0B1, POLR2C, APOOL, CEP135, AZI2, OTOF, PNLIPRP2, ALDH3A2, GREM2, CPS1,
TSEN2, UBQLN2, SPAG1, SHTN1, ATP2B1, CDC14B, NRG1, CHRNA9, DIPK2B, UBE2C, IGFBP1, PVALB, ENPP1, ASB4, HHEX, HCG4B, ADH5, PTPRC, KLHL26, PNOC, CCND3, QTGAL, ANKRA2, CCR1, EIF2S2,
AHCYL2, NTRK2, HLA-DRA, MACF1, TNFRSF4, ADGRB1, PCLAF, ASMT, AKTIP, CCND2, ATP2B3, KLK13, ATXN10, GOLGA1, RARB, DAP, BCLAF1, DDB2, ZNF91, TRMT5, ZWINT, RREB1, CDC40, BCL10, ARL4C,
DECR2, RGS10, ATP6V0E1, FBXO38, ABHD2, HLF, NPRL2, AP1M2, PVR, IGFBP2, BCKDK, NOP14-AS1, DKK3, LAMB4, COX16, FASTKD1, CLCNKB, CLDN7, C6orf47, FAIM, DLEU2, ARHGAP33, CYFIP1, INHBE, LMX1B,
AAGAB, SMAD3, BAHD1, EDEM3, FTSJ1, ACKR4, ACACA, BAZ2A, CBLB, UTP14A, INSL6, IL17RC, MIA2, LLPH, ABCB6, GEMIN4, HBB, CRCP, KRT19P2, AURKA, ZNF83, APMAP, PIGF, DDIT4, CD74,
NR0B2, CEP68, CPS1-IT1, NR2E3, DKFZP434A062, CDX1, EN1, GABRP, HLTF, RAD51C, CLU, AMDHD2, IDUA, FN1, INKA2, ENSA, DICER1, CD47

Down-regulated or lower (80):
MAP2K3, PLSCR4, DUSP3, SERPINB13, PLSCR2, FFAR2, MRM1, KRT31, WNT7A, NPEPL1, PLXNB1, LSR, SOD2, PPP1R14B, NUP188, SLC30A10, PLS3, SLC29A1, HOXD10, PLXNA1, REEP4, PODXL, PSMD10, OR7C1, RFX1,
RNASEH2A, B3GALT4, XK, ANKRD12, PTPRK, RPL18, NRAS, RPA1, DBH, SOX11, WSB2, FOXG1, IPO13, RGS5, USP1, SLC38A6, DPM3, SLC38A7, SSTR3, CYP4A11, SRC, BIRC3, GDI2, NPHP4, GPATCH1,
CD7, AASS, ABCA6, PKLR, C2CD2, ZNF586, IREB2, DNMT1, HUS1, PTPRA, DBP, RFPL2, SPINK2, PRDX3, KPNB1, TNFRSF21, IGF1R, APP, RREB1, ARL1, CTSD, EDA2R, BSPRY, APBA2, VEGFA,
CHIC2, EGFR, TAX1BP1, ECHDC1, ANK1

Gene list: CPC006 HCT116 6H-dorsomorphin dihydrochloride-10.0
